Set: CPC006 NCIH1836 6H-cot-10b-44.4
Species: Homo sapiens
Database: Enrichr library LINCS L1000 Chem Pert
Set type: genes differentially expressed after treatment with a drug or compound
Resource: https://clue.io/

Up-regulated or higher (110):
TAF1D, ADAM20, PDE4DIP, CHMP1B, CCL25, ALDH6A1, ABCB6, PHKB, NABP1, CACNA1I, NR0B1, ABHD5, IER3, ART1, ATP11A, NPAS2, PPIA, CLDN7, SYK, ALDH3A2, HAX1, ARID5B, ATXN10, RAB27A, DENND5B,
VAPB, BCKDK, NRP1, IL22RA1, GYPA, CASP1, PTGES, CENPS, CACNG4, PTPN22, TCF12, FAM234B, ALDH18A1, CD84, MYCBP, ADRA2A, JPT2, BEX4, ESR1, ST8SIA3, MNAT1, ANP32A, CACNG5, EMC7, CYP4A11,
CCDC59, PRCP, CHST10, PTPN6, DR1, GAPDH, ARHGAP35, RBM15B, PTPRF, GK2, C11orf71, CTRB2, PPFIBP2, ABCF2, RNGTT, HBB, ASRGL1, CASP6, LIMCH1, CD244, BCL10, CALU, GTF2H2B, TM4SF1, GRK6,
ADAM18, PSIP1, ADH5, CEP72, JUN, LIMK1, CTDSP1, CPS1-IT1, ADD3, CCND2, DDX31, CAST, TMEM97, ZNF821, STK38, NOX4, HNRNPA3, APOE, NUDT21, CNPY2, CTDP1, ANXA11, CYP3A43, BAHCC1, TAOK2,
ACTN1, ABCA1, URI1, ATG14, B9D2, FMO2, C2CD5, MYOZ2, DDX19A, CORIN

Down-regulated or lower (114):
- ABCB6 (ATP binding cassette subfamily B member 6 (LAN blood group))
- ABCC6 (ATP binding cassette subfamily C member 6)
- ACAA2 (acetyl-CoA acyltransferase 2)
- ADGRG1 (adhesion G protein-coupled receptor G1)
- AKR1C1 (aldo-keto reductase family 1 member C1)
- ALDH9A1 (aldehyde dehydrogenase 9 family member A1)
- ALDOA (aldolase, fructose-bisphosphate A)
- AMZ2 (archaelysin family metallopeptidase 2)
- ANKRD12 (ankyrin repeat domain 12)
- ARF6 (ARF GTPase 6)
- ARHGEF40 (Rho guanine nucleotide exchange factor 40)
- ARID4B (AT-rich interaction domain 4B)
- ARL3 (ARF like GTPase 3)
- ARMH3 (armadillo like helical domain containing 3)
- ASB1 (ankyrin repeat and SOCS box containing 1)
- ATOX1 (antioxidant 1 copper chaperone)
- ATP6V0E1 (ATPase H+ transporting V0 subunit e1)
- ATP6V1A (ATPase H+ transporting V1 subunit A)
- ATP6V1D (ATPase H+ transporting V1 subunit D)
- ATRX (ATRX chromatin remodeler)
- BIN3-IT1 (BIN3 intronic transcript 1)
- BLMH (bleomycin hydrolase)
- CAPN1 (calpain 1)
- CAPNS1 (calpain small subunit 1)
- CASKIN2 (CASK interacting protein 2)
- CCKBR (cholecystokinin B receptor)
- CCL19 (C-C motif chemokine ligand 19)
- CCL5 (C-C motif chemokine ligand 5)
- CCNB1 (cyclin B1)
- CCZ1 (CCZ1 vacuolar protein trafficking and biogenesis associated)
- CD47 (CD47 molecule)
- CD81 (CD81 molecule)
- CDC14B (cell division cycle 14B)
- CDH18 (cadherin 18)
- CENPC (centromere protein C)
- CEP68 (centrosomal protein 68)
- CHIC2 (cysteine rich hydrophobic domain 2)
- CIB2 (calcium and integrin binding family member 2)
- CLEC1B (C-type lectin domain family 1 member B)
- CLN3 (CLN3 lysosomal/endosomal transmembrane protein, battenin)
- CLTC (clathrin heavy chain)
- CLU (clusterin)
- CMPK1 (cytidine/uridine monophosphate kinase 1)
- COASY (Coenzyme A synthase)
- COL10A1 (collagen type X alpha 1 chain)
- COMT (catechol-O-methyltransferase)
- COPZ1 (coat protein complex I subunit zeta 1)
- CPNE3 (copine 3)
- CPOX (coproporphyrinogen oxidase)
- CRB1 (crumbs cell polarity complex component 1)
- CS (citrate synthase)
- CTSE (cathepsin E)
- DBI (diazepam binding inhibitor, acyl-CoA binding protein)
- DBR1 (debranching RNA lariats 1)
- DHX38 (DEAH-box helicase 38)
- DLG4 (discs large MAGUK scaffold protein 4)
- DNAH3 (dynein axonemal heavy chain 3)
- DOCK2 (dedicator of cytokinesis 2)
- DRD1 (dopamine receptor D1)
- ECEL1 (endothelin converting enzyme like 1)
- EIF4G1 (eukaryotic translation initiation factor 4 gamma 1)
- EML3 (EMAP like 3)
- EP300 (EP300 lysine acetyltransferase)
- EPM2A (EPM2A glucan phosphatase, laforin)
- ESRRA (estrogen related receptor alpha)
- FGFR1 (fibroblast growth factor receptor 1)
- FOXG1 (forkhead box G1)
- FRAT2 (FRAT regulator of Wnt signaling pathway 2)
- GNPDA1 (glucosamine-6-phosphate deaminase 1)
- GPATCH3 (G-patch domain containing 3)
- GPRASP3 (G protein-coupled receptor associated sorting protein family member 3)
- GSTA1 (glutathione S-transferase alpha 1)
- HADHA (hydroxyacyl-CoA dehydrogenase trifunctional multienzyme complex subunit alpha)
- HBS1L (HBS1 like translational GTPase)
- HMBS (hydroxymethylbilane synthase)
- HNRNPH2 (heterogeneous nuclear ribonucleoprotein H2)
- HNRNPH3 (heterogeneous nuclear ribonucleoprotein H3)
- HSD17B12 (hydroxysteroid 17-beta dehydrogenase 12)
- HSPG2 (heparan sulfate proteoglycan 2)
- IDH2 (isocitrate dehydrogenase (NADP(+)) 2)
- IDUA (alpha-L-iduronidase)
- IGF1R (insulin like growth factor 1 receptor)
- IL1R1 (interleukin 1 receptor type 1)
- IQGAP1 (IQ motif containing GTPase activating protein 1)
- JMJD6 (jumonji domain containing 6, arginine demethylase and lysine hydroxylase)
- KANSL1L (KAT8 regulatory NSL complex subunit 1 like)
- KIF14 (kinesin family member 14)
- KNG1 (kininogen 1)
- KRT5 (keratin 5)
- LAMB4 (laminin subunit beta 4)
- LARP1 (La ribonucleoprotein 1, translational regulator)
- LPAR2 (lysophosphatidic acid receptor 2)
- MIA2 (MIA SH3 domain ER export factor 2)
- NGRN (neugrin, neurite outgrowth associated)
- NMRK1 (nicotinamide riboside kinase 1)
- NOX1 (NADPH oxidase 1)
- NR3C1 (nuclear receptor subfamily 3 group C member 1)
- NR3C2 (nuclear receptor subfamily 3 group C member 2)
- OPRM1 (opioid receptor mu 1)
- OXCT1 (3-oxoacid CoA-transferase 1)
- PLPBP (pyridoxal phosphate binding protein)
- PMEPA1 (prostate transmembrane protein, androgen induced 1)
- PPID (peptidylprolyl isomerase D)
- PPP1R14B (protein phosphatase 1 regulatory inhibitor subunit 14B)
- PPP2R5D (protein phosphatase 2 regulatory subunit B'delta)
- RIOX1 (ribosomal oxygenase 1)
- SLC26A1 (solute carrier family 26 member 1)
- SPAG7 (sperm associated antigen 7)
- STAT5B (signal transducer and activator of transcription 5B)
- TATDN2 (TatD DNase domain containing 2)
- TMT1A (thiol methyltransferase 1A)
- USP7 (ubiquitin specific peptidase 7)
- ZNF783 (zinc finger protein 783)
- ZNHIT2 (zinc finger HIT-type containing 2)
